Organism: Homo sapiens
Source: KEA3, L1000FWD kinase drug targets library
Content: genes that change under drugs that target the kinase (L1000)

Genes (444):
NNMT, MATN2, LDB2, OGT, KIF5B, HK2, PCK2, DAAM2, MSX1, MAB21L1, HSPA2, CTSE, LRRFIP1, PCSK1, DES, ADH5, EDNRB, KIFBP, AKR1B10, MBOAT7, NFIB, SGK1, NPC2, LMO4, JADE2,
ASPN, SDC4, ATF4, TMPRSS3, ACP1, SH3BGRL, SARS1, GRB10, CCNB1IP1, PAPOLA, S100A7, COL1A1, PMAIP1, EPB41L2, FKBP11, H1-2, HERPUD1, JCHAIN, ME1, CALR, ZDHHC3, PFN2, CITED2, SOX17, MSRA,
STEAP1, NGRN, SOX9, QKI, TRIM22, TFPI, STK10, SLC5A3, PRDX6, GGH, CUL2, ADGRG2, SORBS2, DNAJB2, GFPT1, ASNS, PIK3R1, SPATS2L, PPIF, COL14A1, ANOS1, CA12, FAR2, GJA1, FXYD6,
HSD11B1, ABCB1, CD24, TES, IGSF3, IGFBP2, GABRP, TM7SF2, PROM1, PLAT, CLEC11A, PENK, EIF4E, BBIP1, LRP4, PLSCR4, EIF2S3, NUCB2, TSPAN6, FN1, S100A4, DHDDS, PHGDH, CLIC4, POU2AF1,
AHNAK2, S100A11, FBN1, PDP1, NR0B1, SQOR, COL6A2, PRUNE2, FGF9, CHST2, PDE4B, CASP6, TTN, PER3, PCLAF, RABAC1, TOP1, IGFBP3, PAH, RCBTB2, ABL1, MAOA, LRRC17, UGCG, TBC1D8,
TGFBR2, BTG3, WARS1, CDC20, ARHGEF2, LDLRAP1, COMP, MEIS3P1, MAF, GUSBP3, IGFBP4, RBP1, SLC1A1, EXPH5, SAT1, SLC7A11, DTX4, HSPA1A, GPX4, DHCR24, FOXC1, HSP90B1, AQP3, INSM1, UCP2,
ITGA3, FHOD3, ZW10, DDIT3, CARS1, CD40, IER2, ZFAND1, MARS1, UXT, RARRES1, ATP1A2, IARS1, CHAC1, CA2, TARS1, CTH, COL15A1, BCAT1, KCNN4, GLDC, SULT1C2, BAD, HBB, ITSN1,
LGALS3BP, SFRP4, PCYOX1, PERP, PIM2, MGST3, TIMP3, EREG, MTUS1, CELF2, ADAM10, HYOU1, PSIP1, CD55, LSR, TYMS, SLC16A1, GM2A, FRY, UCHL1, SYNE1, MAN1A1, CFB, SNN, CRYAB,
TSPAN13, GLUL, COL6A1, DEPTOR, AKAP12, SNRNP25, NT5E, CEACAM6, CXCL6, SNX5, CKB, DCN, CBS, DENND2D, F12, ACTA1, NINL, AGL, FABP7, GPM6B, ARMCX3, LMO3, PTN, PLCB4, TRMT2B,
RGS5, IFITM2, ITGB1BP1, TMEM45A, CEBPG, CXCL13, CAST, KRT23, TPM4, FADS2, DSG2, ENO2, ACAT2, PFKP, NPDC1, ANK2, SECISBP2L, EPRS1, HES1, ASS1, EPB41L3, DSP, STC2, FBXO2, ATP5MC2,
CPE, GARS1, PLA1A, KRT18, IGHM, CALB1, KAT2B, SUV39H1, ATP2B1, IFITM1, CXCL12, LSM1, PSMD10, SPARC, ANGPT1, SOX11, TRIM14, SERP1, SPAG4, BTBD3, IFRD2, DLK1, CYB5R2, ACD, ZWINT,
CLDN4, MCTS1, CRIP2, TMEM47, SEL1L3, DMD, DUSP22, PRKCA, ASPA, ATP11B, NEB, H3C10, NOTCH2, PDLIM5, XPOT, H3-3B, PLP1, ENPP2, GADD45B, ECPAS, COL7A1, HMGCS1, MAN1C1, PCNA, MGP,
GRAMD2B, VTCN1, CEACAM1, RPS11, IVNS1ABP, CXCL14, MARCKSL1, CASP4, DNAJB9, RGL1, CASP2, CXCL5, PLPP3, GNL3L, DIAPH2, CTSH, LGR5, NME4, RTN3, PLS3, KYNU, HLA-DQA1, RABGAP1L, S100A12, ITPKB,
YARS1, TCF4, SDC1, TM4SF1, CXCL1, KMO, IFITM3, OXTR, RBP4, IL13RA2, GSTM3, TPD52, PRDM2, PTX3, SELENOP, PSPH, EPAS1, NID1, AQP4, ALDOB, OPTN, LXN, IFIT1, JUN, PF4,
SIX2, CACNA1A, PLBD1, SH3YL1, SHMT2, BHLHE41, ALDH1A3, CXCL10, TUBB2A, ATP6V1D, LYVE1, FADS1, SLC25A14, FBXO11, LPL, RASL12, PRKAR2B, RTF1, SCD, AARS1, MPP1, HOXC10, GPNMB, PARD3, STX1A,
RHOBTB3, SYT1, RNF44, TSPAN8, CYB5A, PPM1H, NEFL, STK26, ERG, ARMCX2, AQP1, ALDOC, ADAM28, ST6GALNAC2, XBP1, TRIB3, PYCARD, TPBG, MX2, EIF4B, CDKN2C, CRABP1, ERLIN2, CEMIP, KCTD9,
SGMS1, SUPV3L1, IGF1, AKR1A1, HTATIP2, FEN1, SLC6A8, DDC, NPTX2, CX3CR1, DKK3, PHKA1, SLPI, VCAN, HAL, LSS, TACSTD2, BNIP3, SERPINA3, DNAJC12, RCN1, SYNM, FTH1, NRN1, ATP2A2,
CALML4, LCP1, TBC1D9, MFAP5, HGD, POLE2, PSAT1, EYA1, MTHFD2, CD36, PBX1, STUB1, ATM, PYCR1, INHBE, ZNF652, SLC38A2, GLRX, BGN

Set: EGFR CPC005 A375 24H:BRD-K48735772-001-01-4:10
